Organism: Homo sapiens
Source: Enrichr library LINCS L1000 Chem Pert
Set type: genes differentially expressed after treatment with a drug or compound
Resource: https://clue.io/

Up-regulated or higher (56):
PHGDH, FPGS, ISG20, STIMATE, DDX23, AHNAK, ERLIN1, ZNF83, PRKAG2, DNAI2, CASP10, STAMBP, CSHL1, NCKAP1, UBE3B, RPL39L, LMO4, SLC29A1, ESR1, ATP13A1, ITPR2, APEH, SNCA, CAPZA2, CRTAP,
SORBS3, CXXC1, ZNF821, ARHGAP35, RBMX, USP14, CASKIN2, PSMF1, H3C11, ABCA1, EIF4E, IFNA2, ATP2B4, PPP2R5B, ZNF91, KLK10, HSD17B11, CRK, ATP6V1E1, LINC00574, PLSCR2, SLC1A4, NREP, IL17RC, ARHGEF10,
ASAP2, EPN2, CDHR1, ERBB3, MELK, BMP7

Down-regulated or lower (79):
- ADAR (adenosine deaminase RNA specific)
- ADCY9 (adenylate cyclase 9)
- AKTIP (AKT interacting protein)
- AMDHD2 (amidohydrolase domain containing 2)
- APOOL (apolipoprotein O like)
- ARHGAP11A (Rho GTPase activating protein 11A)
- ARHGAP15 (Rho GTPase activating protein 15)
- ARHGAP33 (Rho GTPase activating protein 33)
- ARHGAP35 (Rho GTPase activating protein 35)
- ARHGEF18 (Rho/Rac guanine nucleotide exchange factor 18)
- ATN1 (atrophin 1)
- ATP5PO (ATP synthase peripheral stalk subunit OSCP)
- BACE2 (beta-secretase 2)
- BCLAF1 (BCL2 associated transcription factor 1)
- BIN3-IT1 (BIN3 intronic transcript 1)
- BZW1 (basic leucine zipper and W2 domains 1)
- C2orf72 (chromosome 2 open reading frame 72)
- CA5BP1 (carbonic anhydrase 5B pseudogene 1)
- CARMIL1 (capping protein regulator and myosin 1 linker 1)
- CCL5 (C-C motif chemokine ligand 5)
- CELSR3 (cadherin EGF LAG seven-pass G-type receptor 3)
- CEP164 (centrosomal protein 164)
- CIB2 (calcium and integrin binding family member 2)
- CLN3 (CLN3 lysosomal/endosomal transmembrane protein, battenin)
- COPS7B (COP9 signalosome subunit 7B)
- COPS8 (COP9 signalosome subunit 8)
- CTNNA1 (catenin alpha 1)
- CYP3A43 (cytochrome P450 family 3 subfamily A member 43)
- DDR1 (discoidin domain receptor tyrosine kinase 1)
- DNAH6 (dynein axonemal heavy chain 6)
- DOCK6 (dedicator of cytokinesis 6)
- DPT (dermatopontin)
- DTX2 (deltex E3 ubiquitin ligase 2)
- DUT (deoxyuridine triphosphatase)
- EHMT1 (euchromatic histone lysine methyltransferase 1)
- ELAVL1 (ELAV like RNA binding protein 1)
- EN1 (engrailed homeobox 1)
- ETS2 (ETS proto-oncogene 2, transcription factor)
- FASTKD5 (FASTK mitochondrial RNA regulator 5)
- FBXO5 (F-box protein 5)
- FXYD5 (FXYD domain containing ion transport regulator 5)
- GCLC (glutamate-cysteine ligase catalytic subunit)
- GRM7 (glutamate metabotropic receptor 7)
- ID4 (inhibitor of DNA binding 4)
- IDH2 (isocitrate dehydrogenase (NADP(+)) 2)
- IL15 (interleukin 15)
- IL27RA (interleukin 27 receptor subunit alpha)
- INPP1 (inositol polyphosphate-1-phosphatase)
- ITCH (itchy E3 ubiquitin protein ligase)
- KCNJ16 (potassium inwardly rectifying channel subfamily J member 16)
- KCNK15 (potassium two pore domain channel subfamily K member 15)
- KDM5B (lysine demethylase 5B)
- KIAA0509
- KRT31 (keratin 31)
- LDAH (lipid droplet associated hydrolase)
- LSR (lipolysis stimulated lipoprotein receptor)
- MTCL1 (microtubule crosslinking factor 1)
- NABP1 (nucleic acid binding protein 1)
- NEU2 (neuraminidase 2)
- NPBWR2 (neuropeptides B and W receptor 2)
- NR1H2 (nuclear receptor subfamily 1 group H member 2)
- NR3C1 (nuclear receptor subfamily 3 group C member 1)
- NRIP2 (nuclear receptor interacting protein 2)
- NRIP3 (nuclear receptor interacting protein 3)
- NSUN6 (NOP2/Sun RNA methyltransferase 6)
- NUP160 (nucleoporin 160)
- PCMT1 (protein-L-isoaspartate (D-aspartate) O-methyltransferase)
- PIN1 (peptidylprolyl cis/trans isomerase, NIMA-interacting 1)
- PMP22 (peripheral myelin protein 22)
- PPFIBP2 (PPFIB scaffold protein 2)
- PROS1 (protein S)
- PSMD9 (proteasome 26S subunit, non-ATPase 9)
- TBPL1 (TATA-box binding protein like 1)
- TCP10L3 (t-complex 10 like 3 (pseudogene))
- TICAM1 (TIR domain containing adaptor molecule 1)
- TM9SF1 (transmembrane 9 superfamily member 1)
- TMEM97 (transmembrane protein 97)
- UGGT1 (UDP-glucose glycoprotein glucosyltransferase 1)
- XBP1 (X-box binding protein 1)

Set: CPC006 NCIH2073 6H-geldanamycin-10.0
